# CRCGN015_MCF10A_48H:P12

Organism: Homo sapiens
Source: Harmonizome dataset Carcinogenome Chemical Perturbation Carcinogenicity Signatures
Set type: small molecule perturbation
Association: gene-small molecule perturbation associations by differential expression of gene following small molecule perturbation
Measurement: gene expression by L1000 assay

megestrol 11.07 um perturbation at 48 h in MCF10A (Carcinogenome)

Increased expression (6):
- MAPK9 (mitogen-activated protein kinase 9)
- COQ8A (coenzyme Q8A)
- SIRT3 (sirtuin 3)
- PSRC1 (proline and serine rich coiled-coil 1)
- ANKRD10 (ankyrin repeat domain 10)
- FOCAD (focadhesin)

Decreased expression (4):
S100A8 RGS2 CREG1 NCK1
